# CRCGN017_MCF10A.WT.HP_24H:M01

Organism: Homo sapiens
Source: Harmonizome dataset Carcinogenome Chemical Perturbation Carcinogenicity Signatures
Set type: small molecule perturbation
Association: gene-small molecule perturbation associations by differential expression of gene following small molecule perturbation
Measurement: gene expression by L1000 assay

benzofuran 102.79 um perturbation at 24 h in MCF10A.WT.HP (Carcinogenome)

Increased expression (199):
RAP1GAP, PLCB3, NOSIP, SLC37A4, WIF1, KDM5A, PACSIN3, HDHD5, HOXC5, CHAMP1, ZNF589, CPE, PRR7, SLC7A9, GCG, NEUROD1, DNASE1, REG3A, HOXC4, CCNJ, SLC27A3, LAP3, RSBN1, CIAO3, PDE4B,
SERHL2, ZNF74, TEDC2, ZBTB5, KRT24, RBM12B, ZFP30, ZNF423, RBM15B, CPA1, NRTN, EEF1AKMT3, IAPP, CERK, CRELD2, HPS4, LRCH1, TERT, H1-3, PPOX, SLC16A1, FGF14, ZNF318, EIF3L, PGLYRP1,
REG1B, YJU2, GAN, KCNJ13, PHEX, TBC1D31, CPA2, TREML2, HYOU1, DSCC1, LZTR1, TCTN1, ELAPOR1, SGSM3, TBC1D15, INSM1, GPR27, SLC37A1, DEFA5, TXLNG, CLCNKB, PAQR3, SUV39H2, IGF2BP2, PLPP6,
RNF19B, FAM76A, SP4, KIF22, ARHGAP4, ARHGAP5, MKS1, SIRT6, FSD1, CELA2A, NR5A2, PELI1, H2BC21, MEP1B, AUNIP, NSD1, C5, CAPN9, TCF20, SAPCD1, CELSR2, POLK, TRIB1, STK10, ABI3BP,
DLK2, DPT, ERO1B, HIPK1, SCG3, DRAM1, TCP10L, HMCES, INS, TAS2R4, ZNF835, TAF4B, CUZD1, H2BC3, PRKX, MMP2, GNAI3, NDUFAF7, AIFM2, DEFA4, EML1, SESN1, CYP27B1, TMA16, BCL7A,
SNAPC4, ZNF493, DOT1L, PRSS22, WASHC5, H2BC9, ADORA2A, TMC5, PPP4C, THAP7, ALDOB, RXRG, H2AC4, MNS1, UNC13B, ZNF696, JADE3, KATNIP, CD200, CD72, PLA2G1B, AP1AR, GALR3, ARRB2, CCL2,
ITIH1, TLL1, DGCR6L, CDHR5, EREG, TRABD, GRPR, KIF18B, SIRPA, CYRIA, HLX, GSTA1, ELSPBP1, NANOS2, ARHGEF4, DNAI7, FUT1, NR0B2, DDX17, CNTFR, CCHCR1, CYP3A7-CYP3A51P, FUBP1, IFT54, CADM1,
CTBP2, CFAP44, CCNO, CAV1, MECP2, CHRM4, CAV2, PRDM12, PDE6H, RORB, CD2AP, KREMEN2, MTRF1L, MGAM, ZNF507, GRM6, TRAIP, SORCS3, BLNK, AGAP1, TAS2R1, MUC6, CDADC1, TSPAN2

Decreased expression (88):
- SLC25A46 (solute carrier family 25 member 46)
- BAG3 (BAG cochaperone 3)
- CYCS (cytochrome c, somatic)
- NUP85 (nucleoporin 85)
- TXNDC9 (thioredoxin domain containing 9)
- CDKN1B (cyclin dependent kinase inhibitor 1B)
- MRPL58 (mitochondrial ribosomal protein L58)
- MSN (moesin)
- PHKA1 (phosphorylase kinase regulatory subunit alpha 1)
- MRPS7 (mitochondrial ribosomal protein S7)
- ISOC1 (isochorismatase domain containing 1)
- JPT1 (Jupiter microtubule associated homolog 1)
- SEMA4D (semaphorin 4D)
- NUSAP1 (nucleolar and spindle associated protein 1)
- STYXL1 (serine/threonine/tyrosine interacting like 1)
- SORBS3 (sorbin and SH3 domain containing 3)
- CBR3 (carbonyl reductase 3)
- UFM1 (ubiquitin fold modifier 1)
- GIPC1 (GIPC PDZ domain containing family member 1)
- ARPC1B (actin related protein 2/3 complex subunit 1B)
- CCDC86 (coiled-coil domain containing 86)
- ZAP70 (zeta chain of T cell receptor associated protein kinase 70)
- RNF34 (ring finger protein 34)
- ACAA1 (acetyl-CoA acyltransferase 1)
- KRCC1 (lysine rich coiled-coil 1)
- CASC3 (CASC3 exon junction complex subunit)
- GGCT (gamma-glutamylcyclotransferase)
- TRAPPC12 (trafficking protein particle complex subunit 12)
- ARPC3 (actin related protein 2/3 complex subunit 3)
- CLIP4 (CAP-Gly domain containing linker protein family member 4)
- MLEC (malectin)
- RAC2 (Rac family small GTPase 2)
- SERPINH1 (serpin family H member 1)
- RAB11FIP5 (RAB11 family interacting protein 5)
- ZNF443 (zinc finger protein 443)
- PDCD10 (programmed cell death 10)
- S100A2 (S100 calcium binding protein A2)
- TIMM9 (translocase of inner mitochondrial membrane 9)
- ASCC3 (activating signal cointegrator 1 complex subunit 3)
- ILK (integrin linked kinase)
- PSMG1 (proteasome assembly chaperone 1)
- NDUFS8 (NADH:ubiquinone oxidoreductase core subunit S8)
- EIF4A3 (eukaryotic translation initiation factor 4A3)
- RRAGA (Ras related GTP binding A)
- MRPL17 (mitochondrial ribosomal protein L17)
- ARPC5 (actin related protein 2/3 complex subunit 5)
- SH3D19 (SH3 domain containing 19)
- OSTF1 (osteoclast stimulating factor 1)
- SASH3 (SAM and SH3 domain containing 3)
- CTR9 (CTR9 component of Paf1/RNA polymerase II complex)
- PPP2R3C (protein phosphatase 2 regulatory subunit B''gamma)
- RBKS (ribokinase)
- BAD (BCL2 associated agonist of cell death)
- BUD23 (BUD23 rRNA methyltransferase and ribosome maturation factor)
- MLH1 (mutL homolog 1)
- REPS2 (RALBP1 associated Eps domain containing 2)
- ITGAL (integrin subunit alpha L)
- ATP6V0E1 (ATPase H+ transporting V0 subunit e1)
- BCL7B (BAF chromatin remodeling complex subunit BCL7B)
- TMEM94 (transmembrane protein 94)
- DPP3 (dipeptidyl peptidase 3)
- SCYL3 (SCY1 like pseudokinase 3)
- NAV3 (neuron navigator 3)
- CDC20 (cell division cycle 20)
- MAGED1 (MAGE family member D1)
- NT5C (5', 3'-nucleotidase, cytosolic)
- COG4 (component of oligomeric golgi complex 4)
- KCTD2 (potassium channel tetramerization domain containing 2)
- TUBG2 (tubulin gamma 2)
- LBHD1 (LBH domain containing 1)
- KMT5B (lysine methyltransferase 5B)
- ALG5 (ALG5 dolichyl-phosphate beta-glucosyltransferase)
- EMC7 (ER membrane protein complex subunit 7)
- GTF2E2 (general transcription factor IIE subunit 2)
- TALDO1 (transaldolase 1)
- SNX17 (sorting nexin 17)
- SUMF2 (sulfatase modifying factor 2)
- NRIP3 (nuclear receptor interacting protein 3)
- RWDD1 (RWD domain containing 1)
- XPO7 (exportin 7)
- MPHOSPH10 (M-phase phosphoprotein 10)
- AACS (acetoacetyl-CoA synthetase)
- RAP1GDS1 (Rap1 GTPase-GDP dissociation stimulator 1)
- ADAMTS1 (ADAM metallopeptidase with thrombospondin type 1 motif 1)
- CMTM6 (CKLF like MARVEL transmembrane domain containing 6)
- ANXA5 (annexin A5)
- METTL18 (methyltransferase 18, RPL3 N3(tau)-histidine)
- PHKB (phosphorylase kinase regulatory subunit beta)
